CPC017 MCF7 24H-ic 261-10.0
Homo sapiens, Enrichr library LINCS L1000 Chem Pert

Set type: genes differentially expressed after treatment with a drug or compound
Resource: https://clue.io/

Up-regulated or higher (53):
- KCNK7 (potassium two pore domain channel subfamily K member 7)
- DCAF7 (DDB1 and CUL4 associated factor 7)
- CHML (CHM like Rab escort protein)
- FOXN3 (forkhead box N3)
- LRP3 (LDL receptor related protein 3)
- EXOG (exo/endonuclease G)
- KLHL21 (kelch like family member 21)
- ATRAID (all-trans retinoic acid induced differentiation factor)
- ANKRA2 (ankyrin repeat family A member 2)
- HTR3A (5-hydroxytryptamine receptor 3A)
- FAM153A (family with sequence similarity 153 member A)
- DRAM1 (DNA damage regulated autophagy modulator 1)
- EDEM3 (ER degradation enhancing alpha-mannosidase like protein 3)
- JPT2 (Jupiter microtubule associated homolog 2)
- ADAM17 (ADAM metallopeptidase domain 17)
- TAFAZZIN (tafazzin, phospholipid-lysophospholipid transacylase)
- PROS1 (protein S)
- CAPN10 (calpain 10)
- SLC27A3 (solute carrier family 27 member 3)
- ACSBG1 (acyl-CoA synthetase bubblegum family member 1)
- MTCL2 (microtubule crosslinking factor 2)
- BHLHE40 (basic helix-loop-helix family member e40)
- GRN (granulin precursor)
- SH3BP5 (SH3 domain binding protein 5)
- HTR5A (5-hydroxytryptamine receptor 5A)
- ARHGEF10 (Rho guanine nucleotide exchange factor 10)
- KCNJ12 (potassium inwardly rectifying channel subfamily J member 12)
- OGFOD1 (2-oxoglutarate and iron dependent oxygenase domain containing 1)
- PIGB (phosphatidylinositol glycan anchor biosynthesis class B)
- CYLD (CYLD lysine 63 deubiquitinase)
- APOE (apolipoprotein E)
- FGF5 (fibroblast growth factor 5)
- OGFRL1 (opioid growth factor receptor like 1)
- CDK17 (cyclin dependent kinase 17)
- ITGB2 (integrin subunit beta 2)
- FAM149B1 (family with sequence similarity 149 member B1)
- CEP76 (centrosomal protein 76)
- ANGEL2 (angel homolog 2)
- CHRNA4 (cholinergic receptor nicotinic alpha 4 subunit)
- BAHCC1 (BAH domain and coiled-coil containing 1)
- MBNL1 (muscleblind like splicing regulator 1)
- EIF5B (eukaryotic translation initiation factor 5B)
- ZNF443 (zinc finger protein 443)
- LAMP5 (lysosome associated membrane protein 5)
- XRCC4 (X-ray repair cross complementing 4)
- BCLAF1 (BCL2 associated transcription factor 1)
- CPD (carboxypeptidase D)
- HSPA13 (heat shock protein family A (Hsp70) member 13)
- AP1S1 (adaptor related protein complex 1 subunit sigma 1)
- LMO4 (LIM domain only 4)
- DNAJB4 (DnaJ heat shock protein family (Hsp40) member B4)
- ANXA11 (annexin A11)
- AKR1B1 (aldo-keto reductase family 1 member B)

Down-regulated or lower (59):
- ERBB2 (erb-b2 receptor tyrosine kinase 2)
- ATP8B4 (ATPase phospholipid transporting 8B4 (putative))
- COPB2 (coat protein complex I subunit beta 2)
- WIPF2 (WAS/WASL interacting protein family member 2)
- PRPH (peripherin)
- ASB4 (ankyrin repeat and SOCS box containing 4)
- FAM117A (family with sequence similarity 117 member A)
- ENTPD7 (ectonucleoside triphosphate diphosphohydrolase 7)
- ATIC (5-aminoimidazole-4-carboxamide ribonucleotide formyltransferase/IMP cyclohydrolase)
- ALDOC (aldolase, fructose-bisphosphate C)
- CD4 (CD4 molecule)
- MYDGF (myeloid derived growth factor)
- SYPL1 (synaptophysin like 1)
- SYNE2 (spectrin repeat containing nuclear envelope protein 2)
- GPLD1 (glycosylphosphatidylinositol specific phospholipase D1)
- WASF3 (WASP family member 3)
- CLDN11 (claudin 11)
- ANKRD2 (ankyrin repeat domain 2)
- ARTN (artemin)
- BABAM2 (BRISC and BRCA1 A complex member 2)
- TAOK2 (TAO kinase 2)
- DUSP3 (dual specificity phosphatase 3)
- MBTPS1 (membrane bound transcription factor peptidase, site 1)
- TOPBP1 (DNA topoisomerase II binding protein 1)
- CREBZF (CREB/ATF bZIP transcription factor)
- CLEC5A (C-type lectin domain containing 5A)
- CDHR5 (cadherin related family member 5)
- LSR (lipolysis stimulated lipoprotein receptor)
- DNAJA2 (DnaJ heat shock protein family (Hsp40) member A2)
- CES3 (carboxylesterase 3)
- ALDH18A1 (aldehyde dehydrogenase 18 family member A1)
- AMD1 (adenosylmethionine decarboxylase 1)
- BBLN (bublin coiled coil protein)
- GAP43 (growth associated protein 43)
- MNAT1 (MNAT1 component of CDK activating kinase)
- IFNA2 (interferon alpha 2)
- ATP2A3 (ATPase sarcoplasmic/endoplasmic reticulum Ca2+ transporting 3)
- ACTB (actin beta)
- FOLH1 (folate hydrolase 1)
- ERG (ETS transcription factor ERG)
- DPM3 (dolichyl-phosphate mannosyltransferase subunit 3, regulatory)
- MYL9 (myosin light chain 9)
- COMMD4 (COMM domain containing 4)
- APOOL (apolipoprotein O like)
- CACNG2 (calcium voltage-gated channel auxiliary subunit gamma 2)
- PGGHG (protein-glucosylgalactosylhydroxylysine glucosidase)
- CASKIN2 (CASK interacting protein 2)
- DECR1 (2,4-dienoyl-CoA reductase 1)
- HNRNPH2 (heterogeneous nuclear ribonucleoprotein H2)
- GNPAT (glyceronephosphate O-acyltransferase)
- TM9SF3 (transmembrane 9 superfamily member 3)
- LRRC41 (leucine rich repeat containing 41)
- LAGE3 (L antigen family member 3)
- CD3G (CD3 gamma subunit of T-cell receptor complex)
- CALR (calreticulin)
- SPICE1 (spindle and centriole associated protein 1)
- GRIN1 (glutamate ionotropic receptor NMDA type subunit 1)
- IFFO1 (intermediate filament family orphan 1)
- DHX9 (DExH-box helicase 9)
